Gene list: CRCGN009_HEPG2_24H:H21
Species: Homo sapiens
Database: Harmonizome dataset Carcinogenome Chemical Perturbation Carcinogenicity Signatures
Description: tegafur 5.2 um perturbation at 24 h in HEPG2 (Carcinogenome)
Set type: small molecule perturbation
Association: gene-small molecule perturbation associations by differential expression of gene following small molecule perturbation
Measurement: gene expression by L1000 assay

Increased expression (29):
MYLK PLSCR1 PPP1R13B CXCL2 SNAP25 LCN2 GFOD1 KCNK1 CCL2 GNAI1 EVL RAB11FIP1 SRC SFTPB NOSIP CARMIL1 NR3C1 FBXO34 TAC4 RDH14 LYSET EFR3A CGRRF1 E2F2 OSBPL9
TASP1 MCC CDKN3 CETN3

Decreased expression (26):
- ADI1 (acireductone dioxygenase 1)
- PKIG (cAMP-dependent protein kinase inhibitor gamma)
- OXA1L (OXA1L mitochondrial inner membrane insertase)
- PLK1 (polo like kinase 1)
- TRIB3 (tribbles pseudokinase 3)
- GOLT1B (golgi transport 1B)
- TLR4 (toll like receptor 4)
- MTFR1 (mitochondrial fission regulator 1)
- XPO7 (exportin 7)
- PCCB (propionyl-CoA carboxylase subunit beta)
- NT5DC2 (5'-nucleotidase domain containing 2)
- IDH1 (isocitrate dehydrogenase (NADP(+)) 1)
- SNX11 (sorting nexin 11)
- ZMIZ1 (zinc finger MIZ-type containing 1)
- NVL (nuclear VCP like)
- FAIM (Fas apoptotic inhibitory molecule)
- NUP93 (nucleoporin 93)
- SUPV3L1 (Suv3 like RNA helicase)
- YTHDF1 (YTH N6-methyladenosine RNA binding protein F1)
- CIDEB (cell death inducing DFFA like effector b)
- OSGIN2 (oxidative stress induced growth inhibitor family member 2)
- RBM34 (RNA binding motif protein 34)
- CD37 (CD37 molecule)
- EIF5 (eukaryotic translation initiation factor 5)
- PLEKHJ1 (pleckstrin homology domain containing J1)
- PDSS2 (decaprenyl diphosphate synthase subunit 2)
